Organism: Homo sapiens
Source: Harmonizome dataset LINCS L1000 CMAP CRISPR Knockout Consensus Signatures
Set type: gene perturbation
Association: gene-gene associations by differential expression of gene A following perturbation of gene B
Measurement: gene expression by L1000 assay

Increased expression (249):
CHP1, ALDH1A1, RHOB, CCN2, IGFBP2, TARP, ADI1, MT1E, CD9, TMT1A, PRKAR2B, CLU, SERPINA1, GALNT6, TNFSF10, LYZ, CEACAM5, CXCL13, MT1X, IL32, XIC, WNT5A, ADIRF, MYB, CHI3L1,
SIRT3, NSDHL, FXYD3, PLBD1, MXRA7, FAR2, ZNF185, TSPAN1, CAV2, MZB1, BLTP2, MT1HL1, TRIB2, LGALS13, S100P, MMP12, MPP1, SPRR2B, HPRT1, S100A12, CSTA, RASGRP1, COPS7A, SPRY2, IL7R,
TCEAL9, MT1G, CEP15, BLNK, JCHAIN, TXNDC9, MT1H, PBK, PSAP, ZBTB18, CD55, NHERF1, H1-0, S100A8, TRIP6, LTF, TRIB3, NID1, ID1, CACNA2D2, COG2, FZD6, POLE2, TFF3, MUC4,
PFKM, RFC5, GLUL, VDAC1, CRNN, CCP110, CEACAM6, DCXR, ITGAE, S100A9, MET, MEX3D, C1QA, TMEM176B, FGFR1, CAPNS1, BIN1, CLCA2, HLA-DRA, CA2, PI3, C1R, CD3D, CITED2, GLTP,
DAZAP2, RAB13, MYO5C, TBC1D9, IER3IP1, ASNS, SCGB1A1, CETN2, ELF3, RFC2, GPRC5A, SOD2, ICAM2, ALOX5, CXCL9, OIP5, RPIA, RETREG1, MT2A, CIT, ADRB2, PSCA, HOXB2, COX7A1, MDFIC,
GIMAP4, HLA-DPA1, CASP10, RHCG, CADPS2, PSMB8, MAFB, PSTPIP2, CALML4, LSM1, TMEM106C, TAPBPL, MSMB, C1QB, GPNMB, SPAG5, POLR2I, IRF6, MNAT1, FIS1, CD38, KRAS, C1S, CAV1, SMS,
CLCA4, CRIP2, TSPAN12, TMPRSS2, CRYM, IFITM3, PDZD8, RAD51AP1, NIP7, MEF2C, E2F8, LY6D, LCN2, BCR, SLC44A4, H2AJ, FCGR2B, NBL1, ARHGDIB, CCR2, SCNN1A, EMD, WFDC2, TSC22D3, RPS6KA2,
SLC25A11, NUDT4, EZR, TIMP1, MAD2L1, PGGHG, RCBTB2, CD177, DEPP1, RBM3, ARPC1A, SMAGP, PCLO, LAPTM5, LST1, LMNB2, ARF5, ETHE1, CTSS, CEP55, HSPA4L, LIAS, RELB, GNAI2, FAM107A,
ITK, H2BC9, TSPO, EMP1, CDS1, SEC14L1, PAN2, TST, GUCY2C, ACP3, TUBGCP4, ASH2L, KRT18, ORC5, BANK1, PQBP1, CES1, PITX3, TYRO3, WBP2, ATN1, GCNT1, SERPINB3, MDK, WARS1,
TBCD, PSMD13, FGFR3, IL7, OAZ1, SEMA3F, TBC1D8, EOLA1, PALM, DIXDC1, EOLA2, STOML2, RMND1, BIRC5, FLOT2, DLGAP5, NT5DC2, VAMP5, NKG7, RAC2, NCAPG, IL1R2, ABHD11, CYBB

Decreased expression (250):
GNAS, RPS4Y1, PCNA, PLOD2, KRT23, NFKBIE, IFI44L, CXADR, TGFBR3, DIPK1A, MBL2, ACKR3, EIF1AY, CD36, DKK1, FNDC3B, IFI6, MX2, ASPN, SPINK2, COL11A1, IFIT1, IFI27, ISG15, NRCAM,
PLAT, TENT5A, CHGB, CXCL5, MEN1, DSP, HMGCS1, CADM1, ASPH, MMD, OAS1, HERC5, ENPP1, PLXNC1, NCAM1, ADGRG6, SNAI2, AMIGO2, KLK5, MX1, PON3, INSM1, PDE8B, MATN2, RASGRP3,
DDX3Y, CD83, PEG3, SLIT1, SCGB1D2, MAF, IGF2BP3, TNFRSF10B, GSTM3, RGS5, CPE, KYNU, AREG, FCGBP, KDM5D, PPP2R2B, BBX, TM4SF20, ZNF331, OLFML2A, DDX21, PDGFD, BCHE, L1CAM, GRB10,
COL4A5, COL4A6, SMARCA1, CYP24A1, USP9Y, ACTG2, LITAF, GUSBP3, COL5A2, INHBB, TIMP4, YBX1, CD200, KRT8, JMJD1C, DDX17, ASS1, MXRA8, CST1, DIO1, ITGAV, MFAP5, AGTR1, FABP4, THBS2,
CX3CR1, LAMB1, OAS3, KLF10, IER5, MXRA5, IGSF3, PFKP, TBX2, PHACTR1, LY6E, CDH1, MEIS1, GLA, ABCC2, VLDLR, IVNS1ABP, CDCA4, LRP2, PHIP, CLK4, GOLGA8H, SV2C, ZNF589, KIF1A,
CRIP1, OXTR, SNHG14, MAP7, CTSZ, LXN, SCRG1, SLC16A4, NOTCH2NLA, PIP, PTPRM, JAKMIP2, SRPX, CRABP1, IGFBP1, COL9A3, IFI44, SLCO3A1, GOLGA8A, SST, LCP1, SPATS2L, NHS, SMARCA2, MBNL2,
CNPY3, CCDC88A, GUCY1A1, OAS2, GABRA5, SLC22A3, INAVA, HSD17B11, SERPINB8, DCBLD2, PDE10A, NCOA2, ISL1, ATP5F1E, CCNG1, TTTY15, HERC6, ADO, DKK4, RSAD2, SELENOP, ARHGAP32, GAS1, SRC, AUTS2,
PPP3CA, CPS1, WIPF1, ABAT, LMO3, INSL4, PEG10, HEY1, ABCG2, FST, FLNA, CD58, MPPED2, MREG, DUSP2, ENPEP, BMP7, CALD1, GALNT3, EML4, TAC1, RHOBTB1, EHBP1, GALNT14, USP18,
RPS25, THSD7A, HOMER2, P4HA1, C21orf91, CHRNA3, ARPC2, NUAK1, DEGS1, SLC4A4, ANGPT1, KIAA0753, NPR3, HNMT, KRT7, SGCG, PMEPA1, ROBO1, CD2AP, KIF13A, F5, ABCB1, NPTN, OLFML3, N4BP2L2,
GABRB3, SOX9, MEIS2, KRT17, ZNF721, CEBPA, DAAM1, PTBP2, DDX25, CDH2, ATP1B3, VEGFA, ARHGEF40, COX5A, APOD, SLC75A1, CNR1, PABPC3, JUNB, CHD9, ZBTB10, ZNF165, EPYC, SELENOF, DDIT3

Set: PAOX
polyamine oxidase (exo-N4-amino).  (NCBI Entrez Gene Database, 196743)
Link: https://ncbi.nlm.nih.gov/gene/196743
